# phentolamine-3860

Organism: Homo sapiens
Source: Harmonizome dataset CMAP Signatures of Differentially Expressed Genes for Small Molecules
Set type: small molecule perturbation
Association: gene-small molecule associations by differential expression of gene following small molecule perturbation
Measurement: gene expression by microarray

Increased expression (98):
FKRP, SLC12A4, STX16, IL17RC, TMEM212, PIP5K1A, THBS1, RAPGEF2, TIMP3, TP63, AKT2, DDX60, DSC2, FUT2, DAPK3, PROCR, CA9, MST1, REL, MFSD6, CPQ, GPATCH4, NME5, RORC, ZSWIM1,
SLCO4C1, ADGRG1, SEMA7A, CDC25A, LSS, DICER1, EGR1, E2F2, KMT2A, SDS, SIRT5, NFATC1, PCM1, FADS2, IFI6, FGFR1, COXFA4L2, KIF25, H2AC15, NAB2, IFITM1, AGFG2, ZCCHC4, TWF1, NGLY1,
RBM5, SELL, TOP3A, CAMK2B, RPS3A, RBP4, EXPH5, SPTBN5, HOXA11, ASPH, CTIF, NR4A2, CDC14A, PSG1, KITLG, NEU3, GTPBP3, FAM169A, ZER1, PLXNB3, PPIA, RAC3, NUP188, SPHK2, SRF,
CPS1, CAMKK2, NEAT1, DUSP4, STS, MRPL41, SLC16A3, TPMT, KLHL25, RARRES2, NCOR2, ACRV1, KLF13, RBM34, KCNAB2, RRBP1, DST, SIRT4, PRSS53, STOML1, FBXW10B, GSN, PDAP1

Decreased expression (96):
VASH1 PIGQ EPHB6 KCNK12 IL1RAPL2 CORT H4C5 TUBA3C UPP1 TMEM158 FLJ22184 KRT15 GNAZ CD82 DUSP9 HTR1E AMPD1 CRLF1 SLC47A1 NPPA SPINK5 PCOTH ECH1 DNAH17 ITPKB
PPP2R3B NCALD ZDHHC14 VIM C8orf44 MAP3K20 H4C3 ARID3B PAOX AMH GNA14 FXYD5 EMID1 PMEL THRAP3 GPT SSR3 CALB2 HDAC7 DAPP1 C19orf73 STARD5 RASSF8 C5 ZNF639
RAD54L2 TOR4A GSTM2 PACS1 TARP CATSPERZ ENO3 MUTYH IL17RA SECTM1 B3GNT3 HS3ST3A1 FBXO2 ZNF358 SLC7A9 CHST8 ABCB8 CTNNB1 NPTX1 ZDHHC24 HYI SYNDIG1 C14orf93 CTSF ARRB1
FBXW4P1 RSPH14 SIPA1 ENOX1 NFKBIL1 CFAP45 SLC67A1-AS ERN2 DYM HDAC5 ARHGDIB ARR3 TGFB1I1 MTHFS MYL11 CD80 TRIM68 FGF23 RAB40C RETN MICAL1
